BRD-K12787259_CX-5461_A549_24_h_0.04_um
Homo sapiens, Harmonizome dataset LINCS L1000 CMAP Signatures of Differentially Expressed Genes for Small Molecules

Set type: small molecule perturbation
Association: gene-small molecule associations by differential expression of gene following small molecule perturbation
Measurement: gene expression by L1000 assay

Increased expression (7):
PSMB8 CDKN1A CYP3A5 1060P11.3 DDB2 CDC20 SRGN

Decreased expression (7):
- TRH (thyrotropin releasing hormone)
- FBLN1 (fibulin 1)
- NEFH (neurofilament heavy chain)
- CXCL14 (C-X-C motif chemokine ligand 14)
- CDH3 (cadherin 3)
- MAPK13 (mitogen-activated protein kinase 13)
- TNC (tenascin C)
